LJP006 HS578T 3H-ZSTK-474-10
Homo sapiens, Enrichr library LINCS L1000 Chem Pert

Set type: genes differentially expressed after treatment with a drug or compound
Resource: https://clue.io/

Up-regulated or higher (39):
ANXA4 CBLB CDH11 CGA CLPX CXCL13 CXCL14 CYTL1 FABP5 FAM13A GAS2 HBP1 HSD17B11 ID1 JMJD1C JUN KAT6B KDM3A KLF4 KLF6 LPCAT1 MAP7 NEBL PEG3 PHKA1
PNRC1 RPL37A S100P SAT1 SFRP4 SOX4 SPART STEAP3 SULT1C2 SWAP70 TFF3 TSPAN8 USP6NL VEGFA

Down-regulated or lower (42):
- ABAT (4-aminobutyrate aminotransferase)
- AGTR1 (angiotensin II receptor type 1)
- AKAP1 (A-kinase anchoring protein 1)
- ALOX5 (arachidonate 5-lipoxygenase)
- ANXA3 (annexin A3)
- ASNS (asparagine synthetase (glutamine-hydrolyzing))
- CCL2 (C-C motif chemokine ligand 2)
- CCND1 (cyclin D1)
- CDC25A (cell division cycle 25A)
- CHAC1 (ChaC glutathione specific gamma-glutamylcyclotransferase 1)
- COLEC12 (collectin subfamily member 12)
- CSRP2 (cysteine and glycine rich protein 2)
- CXCL10 (C-X-C motif chemokine ligand 10)
- CXCL11 (C-X-C motif chemokine ligand 11)
- DDIT4 (DNA damage inducible transcript 4)
- F5 (coagulation factor V)
- G0S2 (G0/G1 switch 2)
- GABRE (gamma-aminobutyric acid type A receptor subunit epsilon)
- GBP1 (guanylate binding protein 1)
- GSTM3 (glutathione S-transferase mu 3)
- HBB (hemoglobin subunit beta)
- HSPA1A (heat shock protein family A (Hsp70) member 1A)
- LAMA3 (laminin subunit alpha 3)
- LEF1 (lymphoid enhancer binding factor 1)
- LRRN3 (leucine rich repeat neuronal 3)
- MAP1B (microtubule associated protein 1B)
- MAT2A (methionine adenosyltransferase 2A)
- PEX11A (peroxisomal biogenesis factor 11 alpha)
- PRKCA (protein kinase C alpha)
- PSMD10 (proteasome 26S subunit, non-ATPase 10)
- PTP4A3 (protein tyrosine phosphatase 4A3)
- RTN1 (reticulon 1)
- S100A10 (S100 calcium binding protein A10)
- S100A8 (S100 calcium binding protein A8)
- SLC16A7 (solute carrier family 16 member 7)
- SOX11 (SRY-box transcription factor 11)
- SRSF6 (serine and arginine rich splicing factor 6)
- SYNE3 (spectrin repeat containing nuclear envelope family member 3)
- TMSB15A (thymosin beta 15A)
- TNFSF4 (TNF superfamily member 4)
- TPD52L1 (TPD52 like 1)
- UBE2J1 (ubiquitin conjugating enzyme E2 J1)
